BC-70-BH47_10uM
Homo sapiens, Harmonizome dataset NIBR DRUG-seq U2OS MoA Box Gene Expression Profiles

Dose=10uM, Treprostinil, Prostacyclin Analogs targeting PTGIR (Novartis, 6918140)

Link: https://pubchem.ncbi.nlm.nih.gov/compound/6918140
Set type: drug perturbation
Association: gene-drug perturbation associations by differential expression of gene following drug perturbation
Measurement: gene expression by RNA-seq

Increased expression (7):
- RPL38 (ribosomal protein L38)
- SSR4 (signal sequence receptor subunit 4)
- RPS27 (ribosomal protein S27)
- FAU (FAU ubiquitin like and ribosomal protein S30 fusion)
- RPL18A (ribosomal protein L18a)
- UQCR10 (ubiquinol-cytochrome c reductase, complex III subunit X)
- RPS19 (ribosomal protein S19)

Decreased expression (4):
NFKBIA, ELAC2, ZNF503, CKAP4
